# GRK5 knockdown 96h PC3

Organism: Homo sapiens
Source: Enrichr library L1000 Kinase and GPCR Perturbations
Set type: genes differentially expressed after knockdown, knockout, mutation or overexpression of the named gene
Resource: https://clue.io/

Up-regulated or higher (300):
PAPOLG, PDZD7, FLJ20712, RALGPS1, KLHL18, FRS2, TRAF6, ARHGEF38, PCDHA6, PARK7, AGGF1, RAB9BP1, KIR2DL2, C3orf36, STK17A, GBA1LP, DIAPH2-AS1, B9D1, MMP19, GJB3, NAALAD2, RTCA, KSR1, HCRTR2, DTX3,
SLC37A4, LOC257152, NR0B2, CDK17, PFKFB4, LMAN1L, B3GALT2, GRM5, TMEM151B, NAT8B, PRG3, VPS13A, GAD2, SEC14L5, TSPAN2, IFT140, FFAR3, LINC03124, CDH9, IFNA14, PI4K2A, KIR2DL3, AOAH, MYO7B, ARPIN,
PRKCQ, THAP9, ARL1, CABP1, FCGR1A, LOC100287387, CCDC71, FBXW12, PCDH8, TYW1, FBP1, PPARGC1A, RPP38, BCORL1, PYHIN1, KIF5A, APP, CARTPT, CHTOP, MRPS28, ENTREP2, PIK3CD, ALAS1, APBB2, ENTPD7,
PDP1, ACVRL1, BTRC, ADAM30, CABP2, HSF1, NR5A1, H3C8, SAYSD1, PPP4R4, MAP2K1, HYAL3, PREP, TNS4, H2BC14, SMO, KLRA1P, GPR27, CCNL1, ATP2C2, SWAP70, ZNF355P, TMEM144, ACSBG1, KLHL4,
ITPK1, GNPDA1, FARP2, CD58, ADPRH, CHRNB4, SNX13, SPOCK3, B3GALT5, RUNX2, PTH1R, FLJ11292, PTGDR2, AMH, ACTA2, PRDM12, NEUROG3, CALY, BNC1, MASP1, HRC, KCNJ4, CH25H, PPM1F, DOC2B,
IRF5, ADGRG3, GBX1, NEURL1, IMP4, YWHAH-AS1, SLC7A8, STAB2, CBLB, GDPD2, KIR3DL1, AP4E1, HSBP1, DNAI1, HECW1, MAP3K3, PAWR, TRIM10, P2RY4, ADO, EPM2A, CIAO3, LOC79999, H3C6, OR10H2,
EXOC6B, MST1, IFNGR2, SCAMP5, CDC14A, FRMD4B, EMX1, RFPL3, RECQL5, SPATA1, ATP6V1C1, N4BP3, TRAV8-3, GRIP2, SERTAD3, VHL, DAGLA, LINC00652, TRANK1, ETV7, LRRC31, SLC6A5, H3C12, TTF1, ABHD6,
TEX15, DAB1, BRMS1, WDR25, TMPRSS5, IGKV1-5, CPNE6, C5AR2, PLEKHJ1, BCL6, NPY4R, ADAMTS1, MRPL41, NOP14, FICD, WARS1, KDM6B, MYBPH, TJAP1, OR3A3, KIR2DL1, RAPGEF1, CDHR2, CHD5, ADAM3A,
IKZF2, NCS1, KIR2DL4, NRIP2, IL37, BRF1, TESK1, KCNA1, MYO1D, HRK, H2AC14, RNF17, OR2C1, MARF1, SPATA31F2P, IGHM, AGER, KIAA1654, FNDC3A, GPR137, MYOZ3, CCDC144A, MAP1LC3B, B3GALT1, TEDC2,
FGFR2, UBE2J1, QSER1, CXCL11, GDNF, CRYBB1, B4GALT4, DCAF8, TACR1, TRPM1, SLC22A2, GFRA2, DNAJB2, FBXW10B, NPY6RP, SAMD9, PBXIP1, RAP1GAP, NCDN, FAM135A, TCEAL2, PCSK6, PLCXD1, GABRR1, CEACAM6,
GLRA1, SCN11A, DUSP7, CDCA4, POU2F2, BTG2, CCDC87, LINC01587, SEMA6B, FLJ42627, ABL1, SOS2, AKAP5, KRT32, MAP2K5, ATP2B3, ZXDB, KDSR, SUGP1, FKBP6, BLCAP, CPLANE2, VAMP1, ITIH2, NOP16,
TOX4, TAF7, MYOG, HNRNPH3, TBC1D8B, CALCOCO1, ZIC4, ANKRD7, PDHA1, FCGR3B, MARK3, EPB41L5, TRADD, PDE6A, MYCNOS, LOC100134713, ADRA1B, TEAD4, RALGPS2, PLEKHG3, PATJ, H2BC11, FAM90A1, DRC11, SOX2

Down-regulated or lower (300):
MAP7D3, LOC284244, PIAS1, PPARA, CYB561, SLC7A10, PIGC, HOXB5, RNF126P1, ATR, SRSF2, PICK1, PSG11, ZFYVE16, SSNA1, ENTPD2, FBXO7, AVPR1A, PIAS2, RRP1B, KCNJ14, NQO2, CST8, PLSCR2, PLAC4,
ZBTB48, TCL6, CUL3, HS3ST3B1, SLC9A3, ACTR6, ZNF271P, MAPK1IP1L, MYD88, TMEM80, RNF8, GPATCH1, UBR7, SNRPD3, POLR1E, MLL4, ZNF408, SPAST, OCRL, SCUBE3, FLRT1, TNR, FHL3, FHL2, PBRM1,
LARP6, PIP4K2B, RNF40, NIN, TNC, TUT4, LYRM1, LHX5, ECD, ST8SIA2, SERBP1, SEC61A1, TATDN2, IRS4, KEL, DNAJB12, TCP10L3, GDAP2, MYCBP, IKZF3, AGFG2, PLCG1, PDLIM4, ELAC1, BORCS8,
TAS2R7, USP10, PRM2, EIF1, EGR1, KIF25, PPP1R8, BORCS6, AFAP1, VAMP4, RHO, DLGAP2, MAGEC3, DCAKD, SGSM2, CCDC9, ZNF276, SNX17, MAK16, HACD3, RAD54B, IFT88, COL11A2, GPR45, MKRN1,
RASA3, NELFA, ATP12A, SLC66A3, HOXC10, RPL23AP53, LBR, PDIA5, H1-10, RBM14, DELEC1, FAAH, TNS2, NRF1, METTL2B, COPB2, GPX3, SLC41A3, GSTT4, SIPA1, UBE2A, MAPK9, RNF39, LMBR1L, CENPF,
MUC8, BMI1, SIGMAR1, PRR16, NAA80, TTTY2, SLC9D1, SYNJ1, SRSF10, PPP2R3C, TSPY1, RFX2, HTR7P1, TAF15, ZNF324B, TMEM43, FAM20B, DNM2, ERICH1, COPG1, CALU, FSHR, TLK2, CNOT9, PLOD1,
KIDINS220, RBM25, WFDC8, CD160, LTN1, UBE2D1, TFAP4, PAGR1, GMNN, GNA11, INSL6, LRRC41, RHEB, DYRK1B, CDC45, OSM, ATF2, NSMAF, VSX1, THOC1, PRPF39, CCNB2, MTHFD1, CDK10, ATF7IP2,
RARA, RUVBL1, SF3B3, ZNF264, SNRPD1, CPA2, DNAJC11, RMC1, TNP1, TRRAP, ASXL1, HSDL2, CHRM5, FANCC, DHX57, ADCK2, IL36A, TPRKB, TNXB, RPA3, RPL17, LYN, MAGEA10, TEP1, PTPN9,
ARL4D, NPR2, FOXE1, DNALI1, DYNC1LI1, FASLG, RRS1, ZCWPW1, AMELY, NEFL, CLK4, PIGO, PIK3C3, SUZ12P1, TRIM48, MFN1, POU3F4, NLGN4X, SUV39H1, SGK2, BFSP1, WWOX, EMP3, EFCAB6, KDM4C,
SLC33A1, GNPAT, PML, VPS28, PLA2G3, HNRNPR, ITGB3, GPR50, ARSA, S100A3, FRMD8, GPATCH4, SH2B1, FBRS, ZNF197, GTF3C4, PSPN, KIR3DX1, PARP2, MFAP3, PRAME, MON2, SERPINA3, ANGEL2, AAGAB,
KYAT1, FBXL8, UTP20, FBXO46, SSB, CLEC1A, CDCA8, PWP1, CEP85, LOC57399, LOC145678, EEF1A1, OAZ3, PROS1, RSAD1, KLHL29, CAPN15, ABCE1, AP5S1, TNKS, SELP, CZIB, GRM1, TDG, ARHGAP6,
KLK15, GFRA3, MCM3, PSORS1C2, WASF1, CYP2U1, MMP17, GPX2, STAG3L4, GJD2, PRDM16, SCARA3, FNBP4, LAG3, ARFRP1, FTL, HMGB3P1, USP24, CYTH3, RXRB, SLC35A1, MCAM, GNAT3, CCDC7, COL6A1
